Organism: Homo sapiens
Source: Enrichr library LINCS L1000 Chem Pert
Set type: genes differentially expressed after treatment with a drug or compound
Resource: https://clue.io/

Up-regulated or higher (52):
- ABCD1 (ATP binding cassette subfamily D member 1)
- ABHD5 (abhydrolase domain containing 5, lysophosphatidic acid acyltransferase)
- ACVRL1 (activin A receptor like type 1)
- ADCK2 (aarF domain containing kinase 2)
- ADCY2 (adenylate cyclase 2)
- ADD3 (adducin 3)
- ALDH6A1 (aldehyde dehydrogenase 6 family member A1)
- AMOT (angiomotin)
- AP3S2 (adaptor related protein complex 3 subunit sigma 2)
- APEH (acylaminoacyl-peptide hydrolase)
- APOC4 (apolipoprotein C4)
- ARHGAP35 (Rho GTPase activating protein 35)
- ARPC4 (actin related protein 2/3 complex subunit 4)
- ARTN (artemin)
- ASAP3 (ArfGAP with SH3 domain, ankyrin repeat and PH domain 3)
- ASMT (acetylserotonin O-methyltransferase)
- ASS1 (argininosuccinate synthase 1)
- ATF4 (activating transcription factor 4)
- AURKA (aurora kinase A)
- BCAN (brevican)
- BFSP2 (beaded filament structural protein 2)
- BLNK (B cell linker)
- BRCA2 (BRCA2 DNA repair associated)
- C1orf56 (chromosome 1 open reading frame 56)
- CASP10 (caspase 10)
- CDC42BPA (CDC42 binding protein kinase alpha)
- CDC5L (cell division cycle 5 like)
- CDK2 (cyclin dependent kinase 2)
- CHRD (chordin)
- CIB2 (calcium and integrin binding family member 2)
- CPS1 (carbamoyl-phosphate synthase 1)
- CPS1-IT1 (CPS1 intronic transcript 1)
- DCUN1D4 (defective in cullin neddylation 1 domain containing 4)
- DHRS12 (dehydrogenase/reductase 12)
- DNAJB5 (DnaJ heat shock protein family (Hsp40) member B5)
- DNAJC9 (DnaJ heat shock protein family (Hsp40) member C9)
- DOK4 (docking protein 4)
- DPT (dermatopontin)
- DSG2 (desmoglein 2)
- ERG (ETS transcription factor ERG)
- FBRS (fibrosin)
- FKBP14 (FKBP prolyl isomerase 14)
- GPATCH8 (G-patch domain containing 8)
- GTPBP4 (GTP binding protein 4)
- HYOU1 (hypoxia up-regulated 1)
- IGFBP1 (insulin like growth factor binding protein 1)
- KDSR (3-ketodihydrosphingosine reductase)
- NPM1 (nucleophosmin 1)
- NPM3 (nucleophosmin/nucleoplasmin 3)
- TMEM267 (transmembrane protein 267)
- WDR26 (WD repeat domain 26)
- WIPI1 (WD repeat domain, phosphoinositide interacting 1)

Down-regulated or lower (95):
ABHD6, ABI2, AKAP13, APMAP, ARID4B, ASCL1, ATP1B1, BDH2, CACNA1I, CCDC30, CCDC86, CDC14B, CFAP68, CLIP1, COX7C, CPA2, CPD, CRYGB, CTSE, CUL4B, CUL9, CYP2E1, DBI, DDX4, DNAJB4,
DTNA, DTNB, DUSP6, ENPP1, ETS1, FBXO9, FSD1, GABPB1, GCLC, GJB3, HAVCR1, HDC, HDGFL3, HLA-DRA, HMOX1, HNRNPA3, HUNK, IDH3A, IDUA, IGF1R, IGHM, INO80B, IQGAP1, ITCH, ITGA1,
ITGB3BP, JAG2, JUN, KCNJ5, KLHL26, KLHL9, L1CAM, LDLRAP1, LHX1, MCTP1, MPZL1, MTCL1, NCK1, NPR1, NPRL3, NR4A2, OR10J1, OSBPL7, P2RY14, P2RY2, PCBD1, PDGFRA, PGAM1, PHKA1, PI3,
PIP4K2A, PLXNB2, POU4F2, PPP1R7, PRDM2, PRPF4, PSG1, PTMA, PTPRJ, PWP1, RBCK1, RELB, TADA3, TAPBPL, TBC1D1, TLR5, TMEM230, TXNRD1, UBR7, USP15

Gene set: CPC018 HEPG2 6H-zolantidine dimaleate-10.0
